CPC009 MCF7 24H-BRD-K24051260-10.0
Homo sapiens, Enrichr library LINCS L1000 Chem Pert

Set type: genes differentially expressed after treatment with a drug or compound
Resource: https://clue.io/

Up-regulated or higher (62):
- ACSF2 (acyl-CoA synthetase family member 2)
- ACTL7A (actin like 7A)
- ADA (adenosine deaminase)
- AGRN (agrin)
- ALDH1A3 (aldehyde dehydrogenase 1 family member A3)
- ALG12 (ALG12 alpha-1,6-mannosyltransferase)
- ANKRA2 (ankyrin repeat family A member 2)
- AP1S1 (adaptor related protein complex 1 subunit sigma 1)
- APEH (acylaminoacyl-peptide hydrolase)
- ARHGAP35 (Rho GTPase activating protein 35)
- ARHGEF10 (Rho guanine nucleotide exchange factor 10)
- ART3 (ADP-ribosyltransferase 3 (inactive))
- ASAP2 (ArfGAP with SH3 domain, ankyrin repeat and PH domain 2)
- ASMTL (acetylserotonin O-methyltransferase like)
- ATP6V1E1 (ATPase H+ transporting V1 subunit E1)
- ATXN2L (ataxin 2 like)
- CADM4 (cell adhesion molecule 4)
- CAPRIN1 (cell cycle associated protein 1)
- CCNF (cyclin F)
- CEP85 (centrosomal protein 85)
- CETN3 (centrin 3)
- CLEC16A (C-type lectin domain containing 16A)
- CLN8 (CLN8 transmembrane ER and ERGIC protein)
- CYP1A2 (cytochrome P450 family 1 subfamily A member 2)
- CYP2A7 (cytochrome P450 family 2 subfamily A member 7)
- DECR2 (2,4-dienoyl-CoA reductase 2)
- DKFZP434A062 (uncharacterized LOC26102)
- DKK3 (dickkopf Wnt signaling pathway inhibitor 3)
- DTNB (dystrobrevin beta)
- DUSP26 (dual specificity phosphatase 26)
- ENDOU (endonuclease, poly(U) specific)
- ERBIN (erbb2 interacting protein)
- FGA (fibrinogen alpha chain)
- GPR65 (G protein-coupled receptor 65)
- IDUA (alpha-L-iduronidase)
- IGFBP6 (insulin like growth factor binding protein 6)
- ISG20L2 (interferon stimulated exonuclease gene 20 like 2)
- ISYNA1 (inositol-3-phosphate synthase 1)
- KDR (kinase insert domain receptor)
- KERA (keratocan)
- MBNL1 (muscleblind like splicing regulator 1)
- MGRN1 (mahogunin ring finger 1)
- MLNR (motilin receptor)
- MRPL15 (mitochondrial ribosomal protein L15)
- NPRL3 (NPR3 like, GATOR1 complex subunit)
- NR4A1 (nuclear receptor subfamily 4 group A member 1)
- NRG1 (neuregulin 1)
- NUCB1 (nucleobindin 1)
- OLFML2B (olfactomedin like 2B)
- OTOF (otoferlin)
- PIP4K2C (phosphatidylinositol-5-phosphate 4-kinase type 2 gamma)
- PPP2R5D (protein phosphatase 2 regulatory subunit B'delta)
- PPP6R1 (protein phosphatase 6 regulatory subunit 1)
- PRPF18 (pre-mRNA processing factor 18)
- PSMA7 (proteasome 20S subunit alpha 7)
- PTMA (prothymosin alpha)
- RABGAP1 (RAB GTPase activating protein 1)
- SIGLEC8 (sialic acid binding Ig like lectin 8)
- SPICE1 (spindle and centriole associated protein 1)
- TDRD3 (tudor domain containing 3)
- WASHC3 (WASH complex subunit 3)
- WFDC8 (WAP four-disulfide core domain 8)

Down-regulated or lower (127):
ABCA2, ABCF2, ACAT2, ACTC1, ADAM10, ADAM22, ADAMTSL3, ADCY9, ADM, ADRB2, ADSS2, AFM, AGAP2, AKAP17A, ALDH3B1, ALMS1, AMELX, ANG, ANXA7, ARID4B, ASB4, ASIC2, ATG9A, ATP6V1C1, BHMT2,
BICD2, BLVRA, BTF3, BTK, C2CD2, C6orf62, CALR, CASP2, CCHCR1, CCL18, CD207, CD40, CDK19, CEP83, CHI3L1, CIRBP, CISD1, CLCN7, CLDN18, COASY, COG7, COL1A1, COPE, CORO1A, CREB3L1,
CREBBP, CREBZF, CSGALNACT2, CSTF1, CTNNA1, CXCR3, CYP2J2, DAZAP1, DDX19A, DENND3, DGKZ, DLEC1, DOCK6, DR1, DUSP4, DYNLL1, EBP, EPB41L1, ERAP1, ETF1, ETS2, FAM215A, FBRS, FFAR2, FKBP1A,
FN1, FNDC3A, FST, GAPDH, GOLGB1, GYPA, H2AC11, HADH, HBS1L, HEMK1, HLA-DRA, HMG20B, HMGCR, HMGCS1, IL1R1, IMPDH1, INPP1, IQGAP1, KHDC4, KRIT1, LINC00588, LSR, METRN, MNAT1, MRPS16,
MTCL1, NOP16, NOTCH1, NPEPL1, OPLAH, PGRMC1, PIN1, PKP3, POLB, PPIL2, PYGL, RETREG2, SEC22B, SLC35F6, SMARCA4, SPACA9, TAOK2, TICAM1, TMCO1, TPD52L2, TRAPPC11, TSEN2, TSPAN6, UFM1, WASHC4,
WIPI1, ZNF586
